# colchicine-3213

Organism: Homo sapiens
Source: Harmonizome dataset CMAP Signatures of Differentially Expressed Genes for Small Molecules
Set type: small molecule perturbation
Association: gene-small molecule associations by differential expression of gene following small molecule perturbation
Measurement: gene expression by microarray

Increased expression (100):
ACACB AFAP1 ALDOB ANGPTL2 AP1S2 AREG ARID5A ARTN ATN1 ATP2B4 BGLAP BIRC3 BRD4 CDC42 CHST10 CNOT3 COL4A2 COMP CPNE7 DGCR5 DIO2 DMPK DPYSL4 DSC2 DTNA
EMP3 ERMAP FAM106A FCER1A FGFR4 FOXO4 FUT6 GADD45G GALNT12 GLRA1 GP2 GRB10 GSK3A HDAC5 HLA-DQB1 HLCS HOXA4 IHH IRF8 KCNN1 KCTD17 KRT17 LAMB4 LIF LIMK1
LLPH LPIN1 MFGE8 MIER2 MST1 MYO9B NDST1 NIN NOD1 ODAD2 OR10J1 PALM PCSK5 PEX26 PHF7 PHLDA1 PLG PPP1R9A PRDM1 PRELID3A PSD4 PSG5 RAB11B RALGPS1 RELB
RGS12 RUNX1 S100A2 S100A9 SAMD4A SCN2B SCUBE3 SEMA3F SERPINB13 SPATA1 SPEG SPRY4 SRPK2 TAPT1 TARP TEX14 TGFB2 THNSL2 TLR2 TMEFF1 TMEM53 TRPC1 TULP1 VCL ZYX

Decreased expression (98):
PITX2 ZNF510 DPY19L1P1 SLC12A6 H2BC4 H2BC21 SGPP1 SMU1 H1-4 GNA13 CBX8 SLC38A12 AKAP12 FAM30A RSPH14 DMTN RAC3 MAB21L4 METTL16 ZNF35 CDON H3C10 H2AC15 JHY BRIP1
H1-2 DGCR11 IRF9 VEGFB EDAR TCTN2 CIDEB SCPEP1 PLA2G10 LRRC37A2 TRAPPC13 H2BC14 SESN1 BCAS1 KCNN4 GAMT LARP6 IFT70A SPRY2 H2AC17 PRAF2 LRIG1 INCENP H2AC6 NOL12
HLA-J TMEM120B PCDHA6 EGFL7 RNASEL RNF146 FKBP10 UNC93B1 ARRB1 GDAP1 CWF19L1 IQSEC2 EXOC5 B3GNT1 DNMT3A LIG4 BEX4 H4C6 MBTPS2 PDK1 C22orf46P LINC00115 BTF3P11 NUS1P3 SLC12A8
MTNAP1 RNF122 TNFRSF11A HOXA5 ABHD17B CD83 HSPA1L RNF19A FOXN2 ARHGDIG C21orf91 PLTP CNGB3 GSTM2 LZTFL1 PDE12 POLL NPL WLS LOC202181 NR1D2 RNF126P1 GPC3
